LJP005 MCF10A 24H-PD-0325901-3.33
Homo sapiens, Enrichr library LINCS L1000 Chem Pert

Set type: genes differentially expressed after treatment with a drug or compound
Resource: https://clue.io/

Up-regulated or higher (139):
ABHD4 ACTG2 ADIRF AKR1C1 AKR1C2 ARHGEF3 ASPN ATF3 ATM ATP2B4 BCAS3 BTG1 C1S C3 CAPN1 CBLB CEBPA CELF2 CFB CFD CLU COL1A1 COL3A1 CYFIP2 CYP4B1
DCN DDR1 DIAPH2 EFNA1 EPHX1 ERBB2 F13A1 FBLN1 FCGBP FOXO3 FXYD3 GAA GJA1 GLUL GOLGA8B GPNMB GPX2 GSN GUSBP3 H2AC6 H2BC5 HBB HLA-DQA1 HMBOX1 HOOK2
HPGD HSPB8 IFI27 IFITM1 IGFBP3 ISG15 JUP KDM6A KLHL24 KRT13 KRT19 KRT4 LCN2 LGALS3BP LOC100272216 LTBP1 LXN MAGED2 MAOA MATN2 MEIS1 MINDY1 MME MUC1 MXRA5
MYL9 MYO5C NEAT1 NEBL NPIPB3 NUPR1 OLFML2A ORAI3 P4HTM PBX1 PBXIP1 PDCD4 PIK3C2B PIK3R1 PPL PTN PYCARD RAB25 RAB9A RARRES1 RARRES2 RASSF2 RETREG1 RGS1 RIPOR2
SCGB1A1 SCNN1A SCPEP1 SELENBP1 SELENOP SERPINA3 SERPINF1 SH3YL1 SLC1A1 SMA4 SOD2 SPG11 SPINT1 SPON2 SPP1 STAT3 STK38L STON1 STS SULF1 SULT1A1 SYBU SYNE2 TNFSF10 TNS1
TP53TG1 TRIM16 TRIM22 TRIM29 TSC22D3 TTC39A UPK3B UST WFDC2 XIST YPEL5 ZNF160 ZNF44 ZNF652

Down-regulated or lower (169):
ALDH1A3, ANP32B, ANP32E, ANPEP, APOBEC3B, ASF1B, ASPM, ATAD2, AURKA, BIRC5, BUB1, CCNA2, CCNB2, CCNF, CDC20, CDC25A, CDC6, CDCA3, CDCA4, CDK1, CDKN2C, CDKN3, CENPA, CENPF, CENPN,
CENPU, CEP55, CHEK2, CKS1B, CKS2, COTL1, CSE1L, CYP1B1, DBF4, DCK, DDX39A, DEPDC1, DKK1, DLGAP5, DNAJC9, DONSON, DTL, DUSP4, DUSP6, ECI2, ECT2, EGR1, EIF4EBP1, ENC1, EREG,
ESPL1, ETV5, EXO1, EXOSC9, EZH2, FANCG, FEN1, FOSL1, FOXM1, GAL, GINS1, GINS2, GTSE1, H4C3, HBEGF, HJURP, HMGA1, HMGA2, HMGB2, HMMR, IER3, IFRD2, KIF11, KIF14, KIF15,
KIF18B, KIF20A, KIF23, KPNA2, LBR, LIG1, LMNB1, MAD2L1, MAFF, MALL, MAP4K4, MCM10, MCM2, MCM3, MCM4, MCM5, MCM6, MCM7, MELK, MTHFD2, MYBL2, NAV3, NCAPG, NCAPH, NDC80,
NEIL3, NEK2, NEMP1, NETO2, NRGN, NT5E, PARP2, PBK, PCLAF, PCNA, PHLDA1, PHLDA2, PIMREG, PLK1, PNP, PRC1, PRIM1, PRSS2, PRSS3, PSAT1, PSPH, PTTG1, RACGAP1, RAD51AP1, RANBP1,
RFC3, RFC5, RRM1, RRM2, SERPINE2, SHCBP1, SLC20A1, SMC2, SMC4, SNRPB, SPC25, SPDL1, SPHK1, SPRY2, SRM, SRSF6, STMN1, SUV39H1, TACC3, TFAM, TIMELESS, TK1, TMEM158, TMEM97, TMPO,
TNC, TNNT1, TOP2A, TPX2, TRIP13, TTK, TUBB, TUBB3, TUBB4B, TUBB6, TUBG1, TYMS, UAP1, UBE2C, UBE2S, UPP1, USP1, VRK1, ZWINT
